Organism: Homo sapiens
Source: Enrichr library LINCS L1000 Chem Pert
Set type: genes differentially expressed after treatment with a drug or compound
Resource: https://clue.io/

Up-regulated or higher (74):
ADRA2A, ADRA2B, AHCYL2, AICDA, AMDHD2, APBA1, APOBEC3A, APOBEC3B, ARFIP1, ARHGAP33, ARID5B, ARSL, ASB4, ATF7IP, BCAP29, BCL6, BTBD2, C11orf71, CACNG5, CCDC144A, CCDC59, CCHCR1, CCKBR, CDK16, CLN3,
CPNE6, CPOX, CREB3L1, CTSE, CYTH1, DSN1, DTNA, EHBP1, EHD2, ERG28, FAM184A, GLI2, HAVCR1, HBB, HBS1L, HNRNPH2, HTR5A, IDH3B, IGHM, IL16, IL22RA1, KRTAP9-9, LAP3, LGI1, LSM14A,
MARS1, NPEPL1, NPHP4, NQO2, PAGR1, PATJ, PDE4DIP, PKLR, PLS1, PRCP, PRDX1, PRX, PTMA, RASGRF1, REEP4, RPA1, RTF2, SLC5A6, SMYD3, SOX11, TBC1D1, TRIM13, ZNF451, ZNF586

Down-regulated or lower (70):
EPAS1, CDKN2D, SYK, OGDH, POLR1HASP, ZYX, ARHGAP35, ZZEF1, ANK2, ZNF79, KCNJ12, ZSCAN12, RAC2, FDFT1, PCLAF, ABCA6, ABCA5, XPNPEP2, DPY19L2P2, CARMIL1, AKT1, CDK16, EFCAB11, CLINT1, PTK2B,
ADCK2, ZNF839, ZNF84, ZNF783, ANKRD49, BHLHE40, IL6ST, SH3BP5, ZNHIT2, ZSCAN16, NPR2, B4GALT4, ZNRF4, APOD, ATP2C1, ZNF787, QPCT, CD7, AGPAT4, CTBP2, ZNHIT1, ZNHIT6, NR3C1, ZP2, CD36,
ITGB2, ATAD2, CLDN7, CXCL9, BCLAF1, EIF1AX, APOC4, XBP1, PROS1, C6orf62, AGPAT3, ZPBP, CD47, ARHGEF6, PYY, ZNHIT3, BAHD1, AGPAT1, UBE2J1, ZRSR2

Set: CPC005 A549 6H-hydrocortisone acetate-10.0
